# ERK5-IN-2_SHP-77

Organism: Homo sapiens
Source: Harmonizome dataset Tahoe Therapeutics Tahoe 100M Perturbation Atlas
Set type: drug perturbation
Association: gene-drug perturbation associations by differential expression of gene following drug perturbation
Measurement: gene expression by RNA-seq

ERK5-IN-2 perturbation in SHP-77 cell line (Tahoe Therapeutics)

Increased expression (100):
- GPC6 (glypican 6)
- VGF (VGF nerve growth factor inducible)
- NALF1 (NALCN channel auxiliary factor 1)
- HSP90AA1 (heat shock protein 90 alpha family class A member 1)
- NRG1 (neuregulin 1)
- SNAP25 (synaptosome associated protein 25)
- NCKAP5 (NCK associated protein 5)
- INHBA (inhibin subunit beta A)
- HSPA5 (heat shock protein family A (Hsp70) member 5)
- ADARB2 (adenosine deaminase RNA specific B2 (inactive))
- EEF2 (eukaryotic translation elongation factor 2)
- GMDS (GDP-mannose 4,6-dehydratase)
- RIMS2 (regulating synaptic membrane exocytosis 2)
- HSP90AB1 (heat shock protein 90 alpha family class B member 1)
- IGFBP5 (insulin like growth factor binding protein 5)
- MYCBP2 (MYC binding protein 2)
- ASPH (aspartate beta-hydroxylase)
- HSP90B1 (heat shock protein 90 beta family member 1)
- NR3C1 (nuclear receptor subfamily 3 group C member 1)
- RORA (RAR related orphan receptor A)
- DTNA (dystrobrevin alpha)
- MAP1B (microtubule associated protein 1B)
- DOCK5 (dedicator of cytokinesis 5)
- SMYD3 (SET and MYND domain containing 3)
- PELI2 (pellino E3 ubiquitin protein ligase family member 2)
- GRIK1 (glutamate ionotropic receptor kainate type subunit 1)
- CNKSR3 (CNKSR family member 3)
- NKAIN2 (sodium/potassium transporting ATPase interacting 2)
- STXBP5 (syntaxin binding protein 5)
- NDRG1 (N-myc downstream regulated 1)
- FNDC3A (fibronectin type III domain containing 3A)
- SNTG1 (syntrophin gamma 1)
- KLHL29 (kelch like family member 29)
- RNF213 (ring finger protein 213)
- EGR1 (early growth response 1)
- SGIP1 (SH3GL interacting endocytic adaptor 1)
- HSPH1 (heat shock protein family H (Hsp110) member 1)
- EYA2 (EYA transcriptional coactivator and phosphatase 2)
- ERRFI1 (ERBB receptor feedback inhibitor 1)
- P4HB (prolyl 4-hydroxylase subunit beta)
- CHGB (chromogranin B)
- EXT1 (exostosin glycosyltransferase 1)
- FAM13A (family with sequence similarity 13 member A)
- CACNA2D1 (calcium voltage-gated channel auxiliary subunit alpha2delta 1)
- GRB10 (growth factor receptor bound protein 10)
- MCL1 (MCL1 apoptosis regulator, BCL2 family member)
- NBEA (neurobeachin)
- MCTP1 (multiple C2 and transmembrane domain containing 1)
- COL22A1 (collagen type XXII alpha 1 chain)
- TANC2 (tetratricopeptide repeat, ankyrin repeat and coiled-coil containing 2)
- KCNB2 (potassium voltage-gated channel subfamily B member 2)
- ZFHX3 (zinc finger homeobox 3)
- LSAMP (limbic system associated membrane protein)
- TSPYL2 (TSPY like 2)
- TXNRD1 (thioredoxin reductase 1)
- ROBO1 (roundabout guidance receptor 1)
- KIF26B (kinesin family member 26B)
- EFNA5 (ephrin A5)
- SVIL (supervillin)
- FGF14 (fibroblast growth factor 14)
- ACTG1 (actin gamma 1)
- STC1 (stanniocalcin 1)
- ST18 (ST18 C2H2C-type zinc finger transcription factor)
- RIT2 (Ras like without CAAX 2)
- TOX (thymocyte selection associated high mobility group box)
- ASIC2 (acid sensing ion channel subunit 2)
- FTH1 (ferritin heavy chain 1)
- HUWE1 (HECT, UBA and WWE domain containing E3 ubiquitin protein ligase 1)
- FHIT (fragile histidine triad diadenosine triphosphatase)
- GPC5 (glypican 5)
- EGFR (epidermal growth factor receptor)
- APP (amyloid beta precursor protein)
- BACE2 (beta-secretase 2)
- RALYL (RALY RNA binding protein like)
- TBC1D22A (TBC1 domain family member 22A)
- TSHZ2 (teashirt zinc finger homeobox 2)
- NAV2 (neuron navigator 2)
- EIF4A1 (eukaryotic translation initiation factor 4A1)
- ANKRD17 (ankyrin repeat domain 17)
- SCFD2 (sec1 family domain containing 2)
- WWOX (WW domain containing oxidoreductase)
- JUN (Jun proto-oncogene, AP-1 transcription factor subunit)
- ZSWIM6 (zinc finger SWIM-type containing 6)
- TCF12 (transcription factor 12)
- CREB5 (cAMP responsive element binding protein 5)
- PDIA6 (protein disulfide isomerase family A member 6)
- AGO2 (argonaute RISC catalytic component 2)
- ARFGEF3 (ARFGEF family member 3)
- PTCHD4 (patched domain containing 4)
- PARP14 (poly(ADP-ribose) polymerase family member 14)
- NPAS3 (neuronal PAS domain protein 3)
- ADGRL2 (adhesion G protein-coupled receptor L2)
- RAB7A (RAB7A, member RAS oncogene family)
- CPE (carboxypeptidase E)
- TOP1 (DNA topoisomerase I)
- CALR (calreticulin)
- RUNX1T1 (RUNX1 partner transcriptional co-repressor 1)
- HSPA8 (heat shock protein family A (Hsp70) member 8)
- EEF1G (eukaryotic translation elongation factor 1 gamma)
- CAMK1D (calcium/calmodulin dependent protein kinase ID)

Decreased expression (100):
CENPF, TOP2A, PTMA, TENM1, PDE10A, MIS18BP1, TENT5A, XPO1, NAP1L1, CALCA, G2E3, MKI67, MATR3, NUF2, RPS21, PCCA, ATAD2, NUCKS1, ZNF292, CAMTA1, ECT2, RPS2, NIPSNAP2, CKAP5, CTNNA1,
NCOR1, KANTR, SINHCAF, CDK8, AURKA, PBK, DLGAP5, TPX2, KTN1, RAD21, HMGB2, PCM1, RPL37A, KIF2C, BUB3, RPL38, GAS2L3, FCHSD2, LCORL, SLF1, NIPBL, ARL6IP1, MLLT10, ARHGAP11A, MDM2,
TFDP2, CDCA2, DCUN1D4, RPS6, ANKRD28, ZFR, KDM1A, HNRNPA2B1, GPCPD1, GAPDH, KIF11, WSB1, ZC3H15, CKAP2L, BUB1B, WDPCP, ZDHHC20, HNRNPU, GOLIM4, PPME1, MARCHF6, NKTR, PPP2R2A, MPHOSPH9, RPS25,
TTK, PDS5B, KDM3A, RPL7, H1-4, KIF5B, SMC4, STMN1, PRPF3, SPAG5, NSMCE2, NCKAP1, CDH12, SNAPC3, LUC7L3, CDC27, PSIP1, CCNB1, PGAP1, KIF23, NCAM1, CEP70, ATP5F1B, CDCA8, REV3L
